Organism: Homo sapiens
Source: Enrichr library HDSigDB Human 2021
Set type: gene signatures collected for Huntington's disease research
Resource: https://www.hdinhd.org/

Genes (57):
- NCKAP1L (NCK associated protein 1 like)
- TRIO (trio Rho guanine nucleotide exchange factor)
- CD46 (CD46 molecule)
- CD84 (CD84 molecule)
- CDK12 (cyclin dependent kinase 12)
- KCNQ1OT1 (KCNQ1 opposite strand/antisense transcript 1)
- TTC14 (tetratricopeptide repeat domain 14)
- CX3CR1 (C-X3-C motif chemokine receptor 1)
- RASAL3 (RAS protein activator like 3)
- HBD (hemoglobin subunit delta)
- SNHG11 (small nucleolar RNA host gene 11)
- SPTBN2 (spectrin beta, non-erythrocytic 2)
- LYZ (lysozyme)
- SNRNP48 (small nuclear ribonucleoprotein U11/U12 subunit 48)
- ANKRD10 (ankyrin repeat domain 10)
- TMEM119 (transmembrane protein 119)
- SLCO1A2 (solute carrier organic anion transporter family member 1A2)
- THEMIS2 (thymocyte selection associated family member 2)
- CD53 (CD53 molecule)
- EZH2 (enhancer of zeste 2 polycomb repressive complex 2 subunit)
- PPP1R9A (protein phosphatase 1 regulatory subunit 9A)
- DST (dystonin)
- LAT2 (linker for activation of T cells family member 2)
- CLK1 (CDC like kinase 1)
- DBN1 (drebrin 1)
- ANKRD11 (ankyrin repeat domain 11)
- ABHD1 (abhydrolase domain containing 1)
- ALKBH1 (alkB homolog 1, histone H2A dioxygenase)
- ATAD2B (ATPase family AAA domain containing 2B)
- CSF1R (colony stimulating factor 1 receptor)
- MACF1 (microtubule actin crosslinking factor 1)
- TGFBR3L (transforming growth factor beta receptor 3 like)
- DRC1 (dynein regulatory complex subunit 1)
- NKTR (natural killer cell triggering receptor)
- CLK4 (CDC like kinase 4)
- DCN (decorin)
- PIK3CG (phosphatidylinositol-4,5-bisphosphate 3-kinase catalytic subunit gamma)
- SPTBN1 (spectrin beta, non-erythrocytic 1)
- ATRX (ATRX chromatin remodeler)
- ZNF318 (zinc finger protein 318)
- CSF3R (colony stimulating factor 3 receptor)
- ZC3H13 (zinc finger CCCH-type containing 13)
- CSPP1 (centrosome and spindle pole associated protein 1)
- FLNB (filamin B)
- TAF1D (TATA-box binding protein associated factor, RNA polymerase I subunit D)
- ABI3 (ABI family member 3)
- PRPF39 (pre-mRNA processing factor 39)
- PTPRC (protein tyrosine phosphatase receptor type C)
- FMN2 (formin 2)
- RMRP (RNA component of mitochondrial RNA processing endoribonuclease)
- HBB (hemoglobin subunit beta)
- ADORA3 (adenosine A3 receptor)
- SPECC1 (sperm antigen with calponin homology and coiled-coil domains 1)
- MYH9 (myosin heavy chain 9)
- FCRL2 (Fc receptor like 2)
- MPRIP (myosin phosphatase Rho interacting protein)
- KMT2A (lysine methyltransferase 2A)

Set: Genes Up-Regulated In The Astrocytes Of zQ175 KI Mice Vs WT At 2 Month Old GSE124846
Study: GSE124846
